Gene set: Septic Non Critically-Ill Patients GSE133822 2
Species: Homo sapiens
Database: Enrichr library RNAseq Automatic GEO Signatures Human
Study: GSE133822
Set type: genes differentially expressed between conditions of a GEO RNA-seq study

Up-regulated or higher (250):
ABC7-481722F1.1, ABCA1, AC005517.3, ACACA, ACOX2, ACSL1, ADAMTS2, ADCY3, ADGRG3, ADM, AF165138.7, AGFG1, ALOX5AP, ALPL, ANAPC15, ANKRD34B, ANO8, ANPEP, ANXA3, ANXA8, AQP9, AREG, ASPH, B4GALT5, BAX,
BCL3, BCL7B, BORCS8, C17orf107, C19orf47, C1QA, C1QB, C1QC, C1RL, CARS1, CCL20, CD55, CD63, CDKN2D, CDYL2, CEMIP2, CES1, CH25H, CHAC1, CLU, CNP, CORO2A, CPT1A, CR1, CRYBG1,
CXCL1, CXCL2, CXCL3, CXCR1, CYBC1, CYSTM1, CYTIP, DCTN6, DDIT4, DNAJC25-GNG10, DYSF, EAF1, EDNRB, ELMO2, EML3, EREG, ETFB, ETFDH, EWSR1, F3, FABP5, FAM177A1, FAM20A, FAM53C, FAM89A,
FASN, FCGR1A, FCGR1BP, FCGR1CP, FDXR, FFAR2, FFAR3, FKBP5, FLOT1, FLOT2, FN1, FOSL1, FPR2, GADD45A, GAS6, GATAD2A, GCA, GNG10, GNPDA1, GPER1, GPR84, GPRC5C, GRAMD1A, GRPEL1, GSR,
GXYLT2, HOOK2, HP, HSD3B7, HSDL2, HTRA1, IDI1, IFITM2, IFITM3, IL10, IL1R2, INSL3, ITGA1, ITGA7, JAK3, JMJD6, KCNG2, KCNJ15, KCNMB4, KLF9, KLHL15, KLHL2, KREMEN1, LDHA, LPCAT3,
LRG1, LRP8, LYVE1, MAD2L2, MAFF, MAFG, MAP2K6, MAPK1IP1L, MARCO, MATCAP1, MCEMP1, MCTP2, MED16, MERTK, MGAM, MMP25, MS4A4A, MTND3P12, MTND5P32, MTSS2, MUC1, MXD1, MYL6B, NAMPT, NDEL1,
NDST2, NDUFB9, NFIL3, NIBAN1, NIBAN2, NISCH, NMNAT2, NT5C3B, ORM1, PEX14, PFKFB3, PGPEP1, PGS1, PHC2, PIM1, PLAC8, PLBD1, PLIN2, PLP2, PPARG, PPP1R3B, PSMD11, PTGER2, PTPN1, R3HDM4,
RAB3A, RBMXL1, RELA, RETN, RFLNB, RNASE1, RNASE2, RNASE3, RP11-12A2.1, RP11-211G3.2, RP11-548H18.2, RP11-925D8.3, RP5-1041C10.3, S100A12, S100A8, S100A9, S100P, SAMD1, SBNO2, SCD, SEMA6B, SERINC2, SERPINB1, SGMS1, SH3PXD2B,
SLC1A3, SLC22A5, SLC25A37, SLC26A8, SLC2A3, SLC35A2, SLC39A8, SLC68A1, SLC71A1, SLC7A5, SLCO4A1, SOCS3, SPRY1, SREBF1, SRF, SSH3, STAT3, STING1, SULT1B1, TATDN1P1, TEX2, TIMP1, TIPARP, TLN2, TMEM119,
TMEM185B, TMT1B, TNFAIP6, TNIP2, TP53I11, TPI1P2, TPST1, TRMT6, TSPAN14, TUBB2A, U2AF1L4, UBALD2, UBAP1, UBAP2L, UBASH3B, UBE2J1, UPP1, VAT1, VNN2, VSIG4, VWA5A, WASF1, XCR1, ZBED4, ZDHHC9

Down-regulated or lower (250):
HEATR5B, KCNIP4, NBPF11, SEPSECS, ACVR2A, CDK10, LCN10, RSAD2, CH507-9B2.5, C1GALT1, GBP1, DYRK4, DNPEP, APOL6, NAPSA, DCAF17, CAMK1D, ZNF304, MS4A1, ZNF12, SLC41A2, PRKAB2, TNFRSF13B, TRIM16L, EMC9,
H2BC18, ARRDC2, DEMA1, RIGI, ZNF696, RP11-577H5.5, EPSTI1, CUL1, MORC3, SPIB, AVEN, HERC6, SYCE1, ZNF132, APOL3, ZNF860, BLK, HELQ, ENDOU, OAS2, VEZT, CLECL1, LIPT1, H3C13, GBP4,
ID3, HMCN1, ZNF799, NFE2L3, CDCA7L, SLC38A11, FANCD2, ZNF613, TRANK1, ZNF555, RTP4, KCNJ5-AS1, ZNF879, LIN9, NCAPD3, ABCG2, ZNF443, FCRLA, MTND2P12, HLA-K, MMAA, CR2, SNED1, CD79A, HERC5,
MCM7, AMACR, HDC, ZNF44, RNASEH2C, ZNF816, CD72, FCRL1, CD19, IRF9, AC013264.1, COL4A4, AKAP12, IKBKB, COL19A1, DYNC2LI1, ZSCAN12, MICA, KCNG1, EXTL2, TCL1A, TRAPPC6A, FCGBP, IFIT1, POLA2,
CHST7, IRF1, QRSL1, ZNF547, ZNF561, HACL1, VPREB3, POLB, ZNF266, ZNF226, AC213203.1, CYP2U1, TPK1, RP11-603B24.1, CLEC17A, IGHM, ITPR1, STAT1, SKP2, PARP12, DDX60, NUB1, PALM2AKAP2, FCRL2, PPEF1,
ZW10, DSN1, IGHV1-2, CDIP1, IFNLR1, IFI44L, NBPF13P, BBS12, RASA4B, COL4A3, BTD, CD24, PLPP5, RP11-419C5.2, CAMK2D, CELSR1, CCND1, COMMD3, WNT16, RP11-345J4.1, HYLS1, PTGDR2, STAP1, ZSCAN32, IQCB1,
TMEM273, RAB30, NAT9, ZBTB33, PHLPP2, KLHL24, POLR1HASP, PKIG, DBP, FCER2, CBLN3, RFC3, ZDHHC23, IFIT2, ZNF701, ZCCHC7, ZNF606, ZNF234, CCL2, H2BC20P, RASGRP3, HLA-DOB, RECQL, SEPTIN11, CH507-9B2.3,
CMTR1, TIA1, PAQR8, E2F5, RBM43, HSH2D, CCNB1IP1, ZBTB46, NUP133, FCER1A, RP11-241F15.3, GGACT, PAX5, P2RY14, PEG10, RABGAP1L, RMP64, STARD5, RC3H2, BTN2A2, AGPAT5, FANCA, ZNF600, ZNF136, FCRL3,
ZKSCAN4, PPOX, SIGLEC6, RP9, TXNDC16, BACE2, SPDL1, RPL32P1, CHD1L, CD79B, ELMOD3, ABCB4, ZNF614, MTG1, ZNF501, IL16, HLA-DOA, ZNF175, NOC3L, WDR48, USPL1, IFIT5, ZNF322, ZNF627, TBC1D27P,
CHTF18, ZNF780B, HLA-F, ACSM1, ZNF112, BOLA1, RBM5, C21orf91, PLK4, H1-4, ZNF441, CD200, ZNF17, NDC1, MSANTD4, ZNF224, ZNF283, IL5RA, LIMD2, ACSS1, LAMA5, HSD17B3, ZNF33B, ECI2, ZNF582
